Organism: Homo sapiens
Source: Harmonizome dataset NIBR DRUG-seq U2OS MoA Box Gene Expression Profiles
Set type: drug perturbation
Association: gene-drug perturbation associations by differential expression of gene following drug perturbation
Measurement: gene expression by RNA-seq

Increased expression (2):
RPS28, TIMM8B

Decreased expression (1):
IWS1

Gene set: CA-06-FY97_10uM
Dose=10uM, 1-Methylcyclopropyl 4-(((5-(4-((3-(azetidin-1-yl)propyl)sulfonyl)-2-oxopiperazin-1-yl)pyrazin-2-yl)oxy)methyl)piperidine-1-carboxylate, Glucose-Dependent Insulinotropic Receptor (GDIR, GPR119) Ligands targeting GPR119 (Novartis, 57930109)
Link: https://pubchem.ncbi.nlm.nih.gov/compound/57930109
